# Doramapimod

Organism: Homo sapiens
Source: Enrichr library LINCS L1000 Chem Pert Consensus Sigs
Set type: genes differentially expressed after treatment with a drug or compound
Resource: https://maayanlab.cloud/sigcom-lincs/#/Download

Up-regulated or higher (247):
GINS2, CD44, RTN1, DKK3, CCL19, GTPBP8, FEN1, DPYSL3, MET, DTL, POLE2, PFAS, HNRNPH3, TRIB2, GBP1, MIOS, LAMP5, CBR3, CCN1, MICAL2, ASPH, IFI44L, CCL21, USP13, STEAP3,
HAT1, SUCLG2, SCGB2A1, SERPINE1, SLC29A1, AZGP1, SNAP25, ZNF395, OSBPL3, PTN, BPHL, CAV1, SLC43A3, FBLN1, GGCT, UPP1, CARD10, PBX3, COL14A1, WNT5A, F3, MX1, PKIA, PLAT, BOP1,
PRKCA, RAMP1, DEK, APOH, PLAAT4, SHCBP1, TOP2A, HMGA2, MAOB, TSPAN4, CXCL14, MAPK13, CPE, TNS3, ZBTB18, CDC42EP3, PIPOX, NACC2, PDGFRA, EHD4, HMGB2, MAPKAPK3, CDC7, MYH11, IPO9,
SCGB1D2, FANCG, AFP, SEMA3C, MXRA5, SERPINA5, AHSG, SAMD4A, GSTT1, PDGFC, ACTG2, SLC24A3, ADCY1, ZCCHC24, UBE2C, IL1RAP, MB, THY1, SPC25, PLXNB2, PAH, CDC6, TRIM14, SUV39H1, FXYD6,
ARHGAP29, NGRN, TMEM158, ARHGEF40, SVIL, TIAM1, CEP55, FBP1, IFIT1, INPP5A, TMT1A, MCM4, ADSL, DNAAF5, SERPINA6, KIF4A, MAMLD1, DKK1, PLN, CD302, NAV2, ZFP36L1, IGFBP5, FOSL1, GSDME,
ANK2, IPO13, MGLL, AP1S2, ARHGDIB, TACC3, ATP2A2, FABP1, SORL1, AKAP1, ELK3, PAK1IP1, FANCI, COTL1, L1CAM, ACOT7, SMS, SPRY2, IL7R, NPY1R, CXCL9, PBX1, TMEM176B, MCM5, EPHA3,
TNC, RFTN1, GGH, ABAT, C3, TRIB3, LPAR1, CAVIN3, CDC20, WWTR1, SERPINE2, SUN1, NAV3, LRRC17, PLAU, ARNT2, PUDP, CKB, PHGDH, ALB, SORD, CCNE2, ZWINT, RFC3, ANPEP,
EGR2, CENPU, SNAI2, APOB, LAMB1, FST, STC1, AMIGO2, PPP1R1A, DNMT1, LRIG1, C7, GATM, SPARC, NT5E, RANBP1, DLC1, DUSP6, IFI44, DDAH1, STUB1, PEG10, GTSE1, FRZB, PRPS2,
PRIM1, LAP3, NES, EXOSC8, CYC1, CXCL12, ADIRF, RFC2, FXYD1, ASPN, TGFBI, CENPM, VTCN1, CCL2, IGF2BP3, PTK2, FOXM1, G0S2, MATN2, SHROOM2, CREB1, MPRIP, IRS1, CBS, SERPINA1,
AOX1, ZFPM2, AXL, CAMKK2, SLC20A1, SGCE, CILP, LY96, PODXL, PDLIM3, IDO1, IGF1, MYBL1, CFI, AGT, LHFPL6, PLS3, CHN1, SRPX, MELK, SFRP1, PRR15L

Down-regulated or lower (240):
CXCL2, MLF1, ITGB4, NFIL3, C5AR1, DSC3, PERP, SPRR1B, DAPK1, SFTPB, MAP7, COX7A1, PTBP3, TM4SF20, KRT14, EGFL6, BPGM, ZC3H12A, HSPA2, RNF11, LEPR, TCN1, RPL14, EAPP, COX6B1,
CLCN3, FOXD1, CDKN1A, ADAMTS5, SLC6A4, GPX2, SPINT2, ISG20, ZNF226, ALDH3A1, TRIM29, MDM2, RHOA, ZFP36, MAP1LC3B, SYF2, E2F2, BCL11A, TRAPPC6A, ACKR3, ATP6V0E1, PPM1A, DSG3, KRT6A, HLA-DQA1,
DNTT, FOXO4, DLST, LGR5, RHOB, CARMIL1, SRGN, DCUN1D4, UBE2B, PPBP, ALDH1A1, CYBA, TMPRSS11E, ATP9A, SCP2, PPARG, KLF5, ME1, FOSL2, SPRR2B, ELF3, UQCRH, AKR1C3, HBP1, IL1RN,
TCIM, FABP5, SPRR1A, SST, PI3, SCD5, BAALC, SCAMP1, MGST3, DEPTOR, ABHD4, SERPINB1, KRT16, BCL2A1, GZMB, AFTPH, AKR1B10, TFPI, IRS2, SLC12A2, SERPINB4, RLF, CRIPT, MUC5B, CSTA,
S100A7, CANX, KRT1, GOLPH3L, S100P, CD36, HIGD2A, FGF9, HSPA1A, MUC2, TCAF1, NEU1, NFAT5, SLC6A14, SLC16A1, SLC39A8, EZR, CA2, PTP4A1, ODAM, CLCA1, CCDC88A, RAD23B, GABARAPL1, GCNT3,
TPD52L1, CYP24A1, SRSF5, CSTB, DUSP1, TLE4, ZNF423, CEACAM5, TLR4, PLEK, IFNGR1, TMEM100, CXCL5, EMC3, KDELR1, AQP4, GABARAPL2, SFN, ASCL1, FABP4, DSG1, KLK11, MAN1A1, DSP, STX12,
DNAJB2, HMOX1, SIK1, PLA2G2A, S100A9, BBC3, BMP4, ABCA8, PIP5K1A, BMP6, ITGB3, DEFB4A, BCL3, LTF, CGA, ANKRD12, REG3A, NPR3, CXCL8, FCGBP, SPINK2, SLC1A1, UGCG, ACYP2, BSG,
YPEL5, ETNK1, SPRR3, CDC42, LCN2, SERPINB5, PNRC1, MEOX2, DDIT3, KLHL24, CTSE, EFNB2, GAB2, BMP7, MUC4, MAL, ATP1B3, RNH1, SIX2, CLCA2, ANXA13, ZNF331, MCOLN1, TMEM59, SERPINB3,
PDZK1IP1, LYPD3, JUP, S100A8, STK10, MMP12, TBX2, GANAB, TNFAIP2, TRAPPC3, TSPAN13, ELL2, ZFAND5, LRRC32, CXCL3, FBXO11, GOLT1B, CLIC3, SAT1, CEPT1, ACLY, JUNB, CLCA4, COXFA4L2, EFNA1,
LY6D, CLASRP, S100A12, SQSTM1, REG1A, KLK6, IL1R2, DDX6, KRT6B, CEACAM6, HBB, ELANE, DNAJB9, CCL18, GPC4
